Organism: Homo sapiens
Source: Enrichr library RNAseq Automatic GEO Signatures Human
Set type: genes differentially expressed between conditions of a GEO RNA-seq study

Up-regulated or higher (250):
ABCC4, AC093616.4, ACTN1, ADAMTS3, ADM2, AJUBA, ALDH1L2, ALPK2, AMMECR1, ANGPT1, ANKRD1, ANKRD30B, ARFGEF3, ARG2, ARHGAP26, ARHGEF2, ARHGEF37, ARL14EP, ASB1, ATAD1, ATP10D, ATP6AP2, BCAT1, BST1, BTF3L4,
C1orf198, C4A, CALD1, CALHM5, CCN2, CCN4, CCNB1IP1, CCNL1, CCNYL1, CCPG1, CDH13, CDH6, CDKN1A, CEBPG, CEMIP2, CFAP299, CFAP57, CFAP97, CFHR1, CGREF1, CHAC1, CHIC2, CHRDL1, CLIP4, CNKSR3,
CNN3, COL1A1, COL5A2, CPE, CTH, CTSC, DDIT3, DDIT4, DDX21, DMD, DSE, DSEL, DUXAP9, DYNLT3, DYRK4, EDIL3, EIF2S2, EIF3J, EPHA5, EPRS1, ERCC6, EVI2A, EXD2, FBN1, FBXO44,
FHAD1, FKBP9P1, FLG, FNDC4, FRMD6, FRMPD4, FZD6, GARRE1, GARS1, GATA6, GCLC, GCLM, GCNT4, GDF5, GNAQ, GPR176, GPT2, GRAMD2B, GRPEL2, GSC, HAND2, HAPLN1, HCCS, HEBP2, HHIP,
HLA-V, HSPA9, IARS1, IFT20, IL26, IL6, INHBA, INPP4B, ITGB2, ITGBL1, ITIH5, JAG1, KCNT2, KCTD16, KIRREL3, KLF9, KLHL5, KRT18, KRT19, KRT7, KRTAP1-5, L3MBTL3, LMCD1, LURAP1L, MAP6,
MED8, MEST, MFAP2, MFAP3L, MFGE8, MGARP, MID1, MKNK2, MOSPD1, MSC, MSRB3, MTARC2, MTHFD2, MYO1D, NALCN, NCF2, NCKAP5, NCOA3, NEK7, NFYB, NR2F1, OSBPL6, OSTC, PAIP1, PAPPA2,
PAPSS2, PARVA, PAWR, PCGF5, PCK2, PDE1C, PDLIM2, PFN2, PGRMC2, PKP4, PLK2, PNMA2, PPP1R2, PRDX2, PRR16, PSAT1, PTGS2, PTP4A1, PTPN13, PTPRK, PTTG1IP, PYCR1, QSOX1, RBMS3, RCN1P2,
REXO2, RGS7, RHOBTB1, RHOJ, RIC1, RIOX2, RNF41, ROR1, RP11-495P10.9, RRP15, RWDD4, SAMD12, SAMTOR, SARS1, SC5D, SCRG1, SCRN1, SDC2, SEL1L3, SERP1, SERPINH1, SESN2, SIAH2, SIX2, SLC22A23,
SLC2A3, SLC31A1, SLC38A1, SLC7A11, SMARCA1, SNHG32, SPARC, SPINT2, SRGAP2D, SRGN, SSTR1, STX6, SUGCT, SUSD6, SYBU, TALDO1, TANC1, TCEA1, TCEAL3, TENM2, TENM3, THBS1, THSD7B, TJP1, TMEM117,
TMEM130, TMEM200A, TMEM267, TMEM41B, TNFRSF11B, TOMM7, TPD52L1, TRIB2, TRIB3, TSC22D1, TTC9, TXNRD1, UBASH3B, UGCG, UNC5B, USP53, VEPH1, VEZT, VPS13A, WARS1, XPOT, YARS1, YPEL5, ZNF365, ZNF518B

Down-regulated or lower (250):
ABCB8, RAET1G, SRPX2, PCSK6, SOX5, ITGB3, TGFBR3, NUMA1, CP, EPB41L3, NAV2, FAM135B, DLX4, FTO, FZD1, DRC8, HERC3, CLEC3B, DIAPH1, PLBD1, CA5B, EIF2B2, KDM3B, SFPQ, ANKRD29,
PLA2G15, ADGRD1, CDKN2C, A4GALT, CDK14, RAET1E, ANKRD12, RND2, GASK1B, ACKR3, HTATIP2, IRAK2, COQ8A, ZFP14, NOMO3, PROSER3, PCDHB2, CABIN1, TNFSF15, SELENBP1, RP11-561B11.2, CKB, RSPO2, HSD3B7, PTCH2,
SMOC2, OXCT1, CTSH, SLC43A3, GJB2, MMD, KCNJ15, CWC22, NAPRT, CFI, PPARG, POLR3G, CBR3, CYP1B1, VIT, SORD, RP5-1052I5.2, SLC2A12, TMEM196, ABLIM1, GALNT7, PRDM1, AGPAT4, RETREG1, GTF2I,
EBF3, DPY19L1, SYNPO2, UPF1, SNX10, SMAD6, EHD4, TBCD, PDPN, FGF10, CFAP20DC, EGF, ISLR, ZDHHC12, HOXA11, TRIM9, HSPA12A, STK36, BST2, TGFBR2, CSGALNACT1, PTBP1, GOLM1, RASL12, CLDN4,
SELL, DLX3, KYNU, TSPAN15, ENPP1, SPDYE16, TBX15, AKR1C2, SAMD1, TBC1D4, MYZAP, CPEB1, SLC25A39, PIEZO1, SMARCA2, CSPG4, PRG4, PCNX1, TK1, ODAM, TRMT9B, ADORA1, EPB41L1, HPSE, TMT1A,
HPS3, ITPRIP, GALNT16, KANK2, SAMD4B, MCOLN1, SLC7A8, CCDC74B, SEMA4C, GMNN, NBL1, PPL, TMSB15A, NLGN4X, GNG2, FRRS1, GUSB, PRRC2A, PPP5C, CARD8, SLC24A3, CIT, HSD17B7, SIM2, PLXDC2,
GPER1, LMO4, CBFB, FAM13A, CACNA2D3, SELENOP, WEE1, GFPT2, USP24, PPP6R1, RBPJ, C17orf58, LSP1, STAC2, RP11-313P13.4, GPX3, ATP8B4, ZNF385B, BNC2, ALDH1A3, LAMA3, DIP2A, IMPA2, COQ7, TRIM8,
HFE, SLC5A3, CCAR2, ABL1, CLIC2, TSKU, TMTC4, CAMK1D, RSRC1, LUM, PITX1, MTMR11, TLL1, SLC12A7, MBNL3, WDR54, CD82, AKR1C1, LAMA4, PNMA8B, CNPY4, NDNF, CREB5, POGLUT3, DNAAF11,
NAGA, OAS1, PCNT, IL36R, C1QTNF1, PCLAF, TMED1, TMEM233, MAP3K4, C14orf132, SIPA1L1, H2AZ2, IL12A, TMEM106C, FASTKD4, TLN2, CARHSP1, LEO1, DIRC3, MRPS6, MYPN, RBMX, CMYA5, GAS7, PRXL2A,
RSPO3, AKAP13, EML1, S100A4, PCDHB16, CD68, PLXNC1, SEMA3C, DGCR2, ZNF423, CDON, TCTN2, AMTN, CGNL1, CTD-2311M21.2, CYRIA, MCUB, ACTN4, ARHGAP20, DOCK5, GBP3, HNRNPA2B1, SUN2, PER3, VCAM1

Gene list: Rheumatoid Arthritis Fibroblast-Like Synoviocytes GSE112656 1
Study: GSE112656
